# Benztropine (mesylate)_NCI-H2347

Organism: Homo sapiens
Source: Harmonizome dataset Tahoe Therapeutics Tahoe 100M Perturbation Atlas
Set type: drug perturbation
Association: gene-drug perturbation associations by differential expression of gene following drug perturbation
Measurement: gene expression by RNA-seq

Benztropine (mesylate) perturbation in NCI-H2347 cell line (Tahoe Therapeutics)

Increased expression (100):
FN1, NDRG1, ERO1A, ITGA2, PABPC1, NAMPT, GAPDH, GPRC5A, DCBLD2, BHLHE40, HSPA5, ASPH, ARRDC3, MAL2, ELF3, CTSB, CTNNB1, DDIT4, ELL2, TXNIP, ZFP36L1, ATP1B1, ENO1, LAMB3, HIF1A,
EIF4G2, DSCAM, APLP2, AHNAK, LAMC2, PTMA, HNRNPA2B1, NFKBIA, FTH1, SDC4, HNRNPA1, FAM13A, TMSB4X, CCNL1, ZNF292, G0S2, RYBP, F11R, TPM3, EEF2, VEGFA, EEF1A1, NUCKS1, UBC, NFKBIZ,
ERRFI1, HSPA8, HSP90AB1, TBL1XR1, HSP90B1, DEK, MSN, TOP2A, UPP1, NPTN, PTK2, EPS8, KIAA1217, UGCG, DSTN, CD47, IGFBP3, HMGB2, TFG, RTN4, BNIP3L, GSK3B, STEAP4, HOMER2, MACF1,
RAD21, FXR1, RHEB, MBNL1, DSG2, SCD, BIRC3, ANXA1, STK24, NCKAP1, MSMO1, TXNRD1, KLF6, PDIA4, ZFR, PLAUR, MATR3, PLAU, DSPP, SMAD3, SERPINB1, HNRNPH1, ANKRD28, ATP2B4, CAPN2

Decreased expression (100):
TMSB10, ZSWIM6, FTL, PDLIM5, GRB10, ISG15, EXT1, RPLP1, LPP, MCU, RAB7A, ACTG1, GOLGB1, FNIP1, RPL9, RPS23, RPL34, RPL35A, PARP14, S100A10, ARHGAP20, RPLP2, HLA-B, RPS8, ABL2,
MON2, EIF2AK2, POTEF, TRIO, IFI27, MSI2, SCFD1, DTNA, SEC31A, LIMCH1, ARIH1, VCL, RPL23, CEP350, PPP1R13B, BLZF1, COPA, SH3KBP1, CUX1, RPL30, DUSP10, AP3B1, CCND1, RPS6, CTBP2,
NUFIP2, KRT7, CSTB, SP100, KDM5B, PDIA5, F3, ARID4A, FBXO34, SEC24D, IFITM1, HMGA1, IFITM3, KDM4B, TIMP2, CERT1, ZFC3H1, FBXL2, SLC20A2, COG6, IFI6, ZNF644, PLSCR1, ANKHD1, SEC24A,
DYNC1H1, RIGI, RAB2A, RAI14, ACBD3, ARHGAP29, ZFAND3, RPS25, SOX4, RPL12, RPS16, ARF1, TTC3, RICTOR, RPS19, CLTC, ARF4, MORF4L2, ANKRD17, PAG1, RPS14, PPFIA1, RNF213, ASTN2, FAM107B
